Organism: Homo sapiens
Source: Harmonizome dataset LINCS L1000 CMAP Signatures of Differentially Expressed Genes for Small Molecules
Set type: small molecule perturbation
Association: gene-small molecule associations by differential expression of gene following small molecule perturbation
Measurement: gene expression by L1000 assay

Increased expression (44):
1060P11.3, AGR2, ALDH1A2, ANXA3, ARG2, ASNS, ATF4, BCAT1, CD36, CD55, CEP57, CHAC1, CHMP6, CTH, DDIT4, GABRP, GARS1, GATA3, GDF15, HERPUD1, IFRD1, IGFBP2, ITPR2, LGALS3BP, LYPD1,
NFIL3, NIBAN1, NOX4, NUPR1, OXTR, PIK3R1, PLAAT3, PLCB1, PMAIP1, PSAT1, PTN, RBKS, SELL, SERPINA3, SLC7A11, STC2, TFPI2, TSC22D3, TSPAN31

Decreased expression (27):
- GUCY1B1 (guanylate cyclase 1 soluble subunit beta 1)
- COL6A1 (collagen type VI alpha 1 chain)
- MAP7 (microtubule associated protein 7)
- CRIP1 (cysteine rich protein 1)
- MAGEA6 (MAGE family member A6)
- CDC20 (cell division cycle 20)
- CXCL13 (C-X-C motif chemokine ligand 13)
- FTH1 (ferritin heavy chain 1)
- ACKR3 (atypical chemokine receptor 3)
- S100A8 (S100 calcium binding protein A8)
- CHST15 (carbohydrate sulfotransferase 15)
- SLC39A8 (solute carrier family 39 member 8)
- PLTP (phospholipid transfer protein)
- AGT (angiotensinogen)
- ENPP2 (ectonucleotide pyrophosphatase/phosphodiesterase 2)
- SFN (stratifin)
- DLK1 (delta like non-canonical Notch ligand 1)
- SELENOP (selenoprotein P)
- PPIF (peptidylprolyl isomerase F)
- CDC25A (cell division cycle 25A)
- MAGEA3 (MAGE family member A3)
- MXRA5 (matrix remodeling associated 5)
- CKB (creatine kinase B)
- INSM1 (INSM transcriptional repressor 1)
- ID1 (inhibitor of DNA binding 1)
- S100A9 (S100 calcium binding protein A9)
- ATP2A3 (ATPase sarcoplasmic/endoplasmic reticulum Ca2+ transporting 3)

Gene list: BRD-U51024685_HG-6-64-01_HME1_3_h_0.04_um
